estradiol 5757 human GSE24592 sample 3346
Homo sapiens, Enrichr library Drug Perturbations from GEO

Study: GSE24592
Set type: genes differentially expressed after treatment with a drug or compound
Resource: http://www.ncbi.nlm.nih.gov/geo/

Up-regulated or higher (343):
WNT5B, PPFIA4, CCN5, MN1, CUEDC1, MYBL1, SLC10A3, STAM, CA12, LRRC15, RRS1, SAG, ACP6, KLF9, HOXC6, PIM1, TSPAN5, HOXC5, SMOX, OR7E14P, JARID2, TNS3, TAFAZZIN, BYSL, VWF,
PPRC1, MCF2L-AS1, CASP7, PDZK1, BACE1, DHRS2, PITX1, YRDC, OLFML3, ANG, SLC30A1, IGFBP3, LYRM1, TLE3, SOCS1, FCMR, MYLK, RNASE4, MED24, COLEC12, RNF144A, CCDC88C, CCND1, MREG, FHL2,
NIP7, WNT4, EDN2, RET, PARD6B, CEBPB, HEG1, MAMLD1, PGCKA1, ZNF551, SFMBT1, SGK1, DAPK2, KAZN, TJP3, MAF, BCL11B, SIDT2, SLC38A12, NRIP1, COA7, SYBU, NR5A2, MEIS3P1, SLC26A2,
INSM1, ELF3, HSPB8, HK1, AREG, SEMA3G, ELOVL2, VEGFA, ZNF552, MAP6D1, CYP1B1, ENTREP1, OTUB2, ABCG2, SIRAL2, NXT1, MAP3K1, STC2, FGD6, RETREG1, HLA-DRB5, PCYOX1, GREB1, IGFBP4, SOX3,
KDM7A, NFIC, PFKFB3, EEIG1, TUBA3C, PLAT, SLC7A5, FKBP14, MEIS1, ANKRD2, FBXO34, RHOBTB3, BIRC3, CHSY1, CYP26A1, PMAIP1, DHCR7, GADD45G, TUBBP5, GEM, GEMIN4, UBTD1, BAG1, ARID4A, TDRD1,
AEN, POP1, SIAH2, A4GALT, MAFF, PALM2AKAP2, IL10RA, INPP5A, TPBG, CYP27B1, FLVCR2, HSD11B2, KIAA0040, CHPT1, RASGRP1, FJX1, MAK16, NKX3-2, TFF2, CHST11, CDC42EP1, SNAI2, ZNF155, RAB11FIP1, MMRN2,
FST, SH3TC1, ST3GAL5, TSKU, LOC100510224, ADCY9, DDX21, TWNK, ASB13, MKNK1, SPANXC, GRPEL1, SNHG20, B3GNT3, CAV1, NHERF1, SBNO2, GFOD1, REEP1, DIO1, RAB30, INHBB, HOXC8, ACOT2, S100A7,
SLK, SGK3, BCR, KLRC1, SIK1, KLF4, FADS1, PLOD2, NCF2, FKBP4, PRUNE1, CCN1, CXCL12, ZBED4, PLEKHO2, MYC, MYO18A, CEMIP, B3GNT2, IL17RB, ELF1, LRP5L, RASL10A, NMRK1, ARMCX6,
KCNF1, TIPARP, USP36, MINDY1, RCL1, TMPRSS2, TWF2, TOE1, MPC1, ABTB2, OVOL2, SSTR2, OVGP1, SYNE3, CRISPLD2, ISG20, PPAN, CYP2R1, EGR3, IRGQ, FAM216A, AMMECR1, KDM4B, AKAP1, GADD45B,
BCL6, SACS, SLC22A4, HLA-DRB1, SERPINE2, SLC22A5, GPC1, WWC1, OLFML2A, FCGR2B, VLDLR, HOXC10, PTGES, CBFA2T3, OPN3, URB2, EFNB2, PTPRH, HOXC13, OSTF1, SERPINB9, POM121L9P, KCNK5, IL24, IPPK,
TCF7L1, FOXC1, KLHL21, SLC25A28, FZD7, DDX10, PPIF, DLEU1, TNS1, JUND, IL19, PRSS23, TMPRSS3, SLC29A3, RARA, TLN2, P2RY2, PEX11A, ZNF185, SPSB1, LIF, TBKBP1, WNT16, NFATC1, RPS6KA2,
CHST8, RHOBTB1, WDR43, SLC16A6, LRP4, CLN8, NPC1, FOS, DHRS3, IRS2, PGR, SLC25A15, SDC3, ZMIZ1, CCDC86, SH2B3, CRKL, LRIG1, EHD1, E2F6, PPP2R3B, RUBCNL, ARHGEF18, ARHGEF10L, XYLT1,
VWA1, WFS1, GNA14, RGS16, PLAAT3, ANXA9, TBX2, NAV2, BATF, PXDC1, SLA, SMAD7, HOMER2, FOSL2, UPF1, HOXC11, JADE1, GAB2, TGIF2, BCL7A, GALNT4, MAX, SNX24, SHB, NXPE3,
C14orf132, EPB41L3, RAB31, TUBA3D, CXCL8, PTPRE, TOM1, POLR1C, CHST1, HK2, ADRB1, MTUS2, SLC7A6, SEC14L2, PLAC1, SLC25A24, MARCHF3, HOXC4

Down-regulated or lower (257):
TNFAIP8, TMEM131L, ZNF280D, YEATS2, PPP1R12A, AMIGO2, PGM3, TGFB2, BLNK, RP2, XK, FAS, TTC9, NEDD9, SERTAD3, CSRNP2, MID1, LPIN2, S100PBP, ACTG2, RGCC, RASL11B, HJURP, FZD4, MYO1E,
NR2F1, ZNF137P, ZBED8, BRWD1, IL10RB, HHEX, GUSBP15, TRPS1, MARK1, ID2, ZSCAN26, ARHGAP32, CALHM2, RNF43, MMD, ABHD10, LOC730101, GRB14, RND1, GADD45A, KDM6A, PNRC1, HIVEP1, EXO1, FRAT1,
MED23, PDP1, RGL1, REL, ZNF606, ROCK2, HCP5, EFNA1, CARD14, KITLG, CDK17, SPRY1, WEE1, CHD1, PPARGC1A, TIGAR, DNAJC13, FZD2, LINC00623, WWTR1, FOXJ2, EFNA4, RNF39, CILK1, DLX2,
TLR2, GAS1, AVPI1, LMO4, LOC100272216, ZBTB10, SLC6A14, HEY1, IRS1, BBC3, PLEKHF2, PPP1R3C, PPIP5K2, TRIM38, PPP1R3D, NUPR1, PARP8, TRAF5, DIPK1A, FRY, IFNGR1, FAM13A, DDIT4, PTGER4, JADE3,
ACVR1, GNMT, ACVR2A, SCHIP1, DUSP10, PALS1, JRKL, HPS5, CDKN1B, TOB2, PLK2, ID2B, KCNMB1, SCG5, LIMA1, ATXN1, SIX1, PIK3CA, ADGRL2, CXADR, USP2, SH2D4A, JAG1, KCNJ3, ZNF184,
RAD54B, GNAI1, KLF5, HMOX1, ID3, BTG2, PALMD, CENPC, VPS37A, TRIB3, SEMA4C, VPS54, LMOD1, RAB20, ELOVL4, ID1, ANGPTL4, VEGFC, PAWR, ITGB6, ZNF516, SOX2, ZNF652, PTPN13, CALD1,
NUAK2, NEDD4, SIDT1, FFAR2, CLEC2D, SOX9, OSTM1, ADGRG6, ARHGAP12, GATA3, TOX3, ESRRG, DOCK2, SLC17A5, SATB1, NKX2-2, GRAMD2B, ODAM, TCIM, GUSBP3, LIMK2, OASL, EGLN3, PIK3C2B, DCP2,
RSRP1, TRIM36, TM4SF1, H2AJ, PIKFYVE, CCNG2, MINPP1, IRX5, ARL4A, LINC00472, TGIF1, E2F8, TRIB2, ITPRID2, RAB33B, PIK3IP1, CLDN1, TRIB1, PLS1, RNF38, HILPDA, YAP1, TET3, DSE, SOX4,
IER2, MATCAP2, TGFBR2, DNAJB4, WDR47, RAB9A, RWDD2A, BMI1, DEGS1, TBX3, CREB5, KLF3, HIVEP2, CEBPD, ENC1, AHR, GAREM1, CASP8AP2, ATP2B1, SCYL3, GBP1, SWAP70, EPB41L4A-AS2, C21orf91, ZNF292,
INTS6, C3orf52, ARID5B, HCAR3, KLF7, SLC36A1, FERMT2, PIK3R3, SESN1, RSAD2, TRIM45, RIGI, POLR3B, ZNF14, ZC3H12A, TNFRSF11B, BCOR, MISP, ZCCHC24, BTBD3, MTCL1, TRIM62, CXCR4, DCPH1, NHLRC2,
BMP4, LMO3, TIMP3, ZKSCAN4, GCNT1, STON1, DKK1
